# CRCGN017_MCF10A.TP53.M_24H:M10

Organism: Homo sapiens
Source: Harmonizome dataset Carcinogenome Chemical Perturbation Carcinogenicity Signatures
Set type: small molecule perturbation
Association: gene-small molecule perturbation associations by differential expression of gene following small molecule perturbation
Measurement: gene expression by L1000 assay

styrene 98.8 um perturbation at 24 h in MCF10A.TP53.M (Carcinogenome)

Increased expression (21):
SNAP25, GFOD1, CNPY3, STMN2, PPT2, NSG2, MYL9, CHN1, INA, SCGN, SYN1, PRSS23, ELAVL4, NEFL, CHGB, SYT1, SNAP91, BEX2, NEFM, TPGS1, OLFM1

Decreased expression (25):
- WASHC4 (WASH complex subunit 4)
- KRT14 (keratin 14)
- POLR2I (RNA polymerase II subunit I)
- HMG20B (high mobility group 20B)
- MSN (moesin)
- CD81 (CD81 molecule)
- PIH1D1 (PIH1 domain containing 1)
- OSBPL8 (oxysterol binding protein like 8)
- ARPP19 (cAMP regulated phosphoprotein 19)
- RBM34 (RNA binding motif protein 34)
- GDF15 (growth differentiation factor 15)
- NPDC1 (neural proliferation, differentiation and control 1)
- PDZK1IP1 (PDZK1 interacting protein 1)
- CD9 (CD9 molecule)
- GPATCH1 (G-patch domain containing 1)
- ACTR6 (actin related protein 6)
- RPA3 (replication protein A3)
- PSENEN (presenilin enhancer, gamma-secretase subunit)
- TBCB (tubulin folding cofactor B)
- ZNF146 (zinc finger protein 146)
- COX6B1 (cytochrome c oxidase subunit 6B1)
- H1-0 (H1.0 linker histone)
- MAP4K4 (mitogen-activated protein kinase kinase kinase kinase 4)
- FAIM (Fas apoptotic inhibitory molecule)
- CEP83 (centrosomal protein 83)
